Organism: Homo sapiens
Source: Enrichr library LINCS L1000 Chem Pert
Set type: genes differentially expressed after treatment with a drug or compound
Resource: https://clue.io/

Up-regulated or higher (42):
- ADRA1A (adrenoceptor alpha 1A)
- AGPAT1 (1-acylglycerol-3-phosphate O-acyltransferase 1)
- AKAP13 (A-kinase anchoring protein 13)
- B9D2 (B9 domain containing 2)
- CCNC (cyclin C)
- CD40 (CD40 molecule)
- CHML (CHM like Rab escort protein)
- CYSLTR2 (cysteinyl leukotriene receptor 2)
- DDB1 (damage specific DNA binding protein 1)
- DOCK6 (dedicator of cytokinesis 6)
- DPYD (dihydropyrimidine dehydrogenase)
- DTX2 (deltex E3 ubiquitin ligase 2)
- EXT1 (exostosin glycosyltransferase 1)
- EYA2 (EYA transcriptional coactivator and phosphatase 2)
- FASTKD5 (FASTK mitochondrial RNA regulator 5)
- GUF1 (GTP binding elongation factor GUF1)
- GYG2 (glycogenin 2)
- H2BC8 (H2B clustered histone 8)
- HAX1 (HCLS1 associated protein X-1)
- HBB (hemoglobin subunit beta)
- HNRNPA3 (heterogeneous nuclear ribonucleoprotein A3)
- ID4 (inhibitor of DNA binding 4)
- IGFALS (insulin like growth factor binding protein acid labile subunit)
- IL16 (interleukin 16)
- KNL1 (kinetochore scaffold 1)
- LILRB3 (leukocyte immunoglobulin like receptor B3)
- LOX (lysyl oxidase)
- MFNG (MFNG O-fucosylpeptide 3-beta-N-acetylglucosaminyltransferase)
- PPAN (peter pan homolog)
- PPFIBP2 (PPFIB scaffold protein 2)
- PPIA (peptidylprolyl isomerase A)
- PPP1R14B (protein phosphatase 1 regulatory inhibitor subunit 14B)
- PRDM5 (PR/SET domain 5)
- PREPL (prolyl endopeptidase like)
- PRR5 (proline rich 5)
- RRAGA (Ras related GTP binding A)
- SNHG20 (small nucleolar RNA host gene 20)
- ST8SIA3 (ST8 alpha-N-acetyl-neuraminide alpha-2,8-sialyltransferase 3)
- TALDO1 (transaldolase 1)
- TANC2 (tetratricopeptide repeat, ankyrin repeat and coiled-coil containing 2)
- TIMELESS (timeless circadian regulator)
- UBR7 (ubiquitin protein ligase E3 component n-recognin 7)

Down-regulated or lower (16):
FLNA, SCP2, NALF2, RAB11FIP2, KIF5C, CYP51A1, ADM, ATP6V0C, CHD7, MTCL1, CALM1, ACTL7A, FLT1, ADAM23, AKT3, BTBD7

Gene set: CPC019 HEPG2 6H-BRD-K64754843-10.0
